Organism: Homo sapiens
Source: Enrichr library RNAseq Automatic GEO Signatures Human
Set type: genes differentially expressed between conditions of a GEO RNA-seq study

Up-regulated or higher (250):
RPRM, EMC10, NEFL, MAFB, ACTR10, TMEM167A, TMEM163, MAPK8IP2, ZNF425, ATP6V0D1, LMX1B, PDPK1, PEX5L, SLC30A1, PKP2, PEG10, SNX29, FBLL1, LMX1A, ZNF521, SLC30A9, ZFHX3, CYB561, HEPH, RRAGA,
F2RL2, USP22, TMEM132B, NBEA, MAP1B, HENMT1, DENND1B, EMC3, SEPHS2, ATP6V1B2, NOTCH4, SEMA6A, CNIH2, ABTB2, FNIP2, BCAP31, SRRM4, ISLR, PITPNA, RP11-546B8.6, GREB1, GLT1D1, CPEB2, ROBO2, ATP6V0B,
KIAA0930, RHBDD2, MAB21L1, PRICKLE1, MAGEL2, TRPM3, TAC1, EIF4G2, ZNF358, AASDHPPT, CDH10, RNF14, CTHRC1, CYB5D2, KRABD4, STAM, MVB12B, TSPYL4, WDR25, YWHAB, THSD7B, CNIH1, POU4F2, NIPAL2, MTA3,
MBTPS2, EIF4E3, AGPAT1, PLD3, TSPYL5, IRX4, PRRX1, MACIR, PAQR3, UBE2B, ATP6V1H, HS3ST5, TMEFF1, SNCG, FRZB, OPA1, FBXO30, VKORC1L1, TMEM127, ASPN, NQO1, MFAP3, SLC17A6, IRX6, ADAM29,
SLC35A5, TSPYL1, DDR2, TCEAL7, GPX3, SLC37A1, LRRTM3, ARMCX2, TMEM160, MTARC1, CDH20, TAPT1, RELN, TXNDC15, TMEFF2, YWHAQ, COMMD9, ADO, ZFPM2, NDUFAF4, TRUB1, PDIK1L, TLE4, STMN3, PRKACA,
SLC9A7P1, TMEM17, SCN9A, TUSC3, NOVA1, ACOT7, NWD2, BOK, CALHM5, RAB2A, GRINA, GRB2, CCN4, VWA5A, UBE2J1, MRAS, AKAP12, DNAJB6, RRAGC, POU6F2, CERS6, MAP4K3, KIF3B, FAABTP, TOMM70,
LMBR1, ARL6IP1, NCOA4, MT1F, NRIP1, PGRMC1, COL6A3, PCDH7, TNFSF12, DPP10, AMBRA1, CLPTM1, PCSK1, ATP6V1D, NECAB1, SRSF8, ZFHX4, GSPT2, ZNF804A, MAP2K4, PRKAR1A, MT1X, AMOTL2, FOXD3, MYOM2,
TM9SF2, TMX4, MT2A, DGCR2, DUSP15, KCNJ2, PTPN9, SYS1, TMEM62, CYRIB, CHODL, MAGI2, STXBP5L, MED29, PCSK2, HGSNAT, ME1, NELL2, CYCS, RAB18, PLPPR5, ARMCX3, ORAI2, GJD2, SCFD1,
UBFD1, FGF10, MAP1A, MT1E, COL3A1, MMP11, AKAP7, DGKI, EXOSC6, CREBL2, LPCAT1, DOK5, POU4F1, ARHGEF10L, GRIA4, ATP2B1, KCNMB1, CISD2, RGCC, PRLR, MUL1, ELAVL2, GPRASP2, MYL12B, CUEDC1,
SLC1A2, TMEM184C, SKAP2, SEMA5A, OCIAD1, SEC62, B3GALT2, ATP6V0E2, SLC25A46, COMMD7, DCN, APMAP, MRPS33, PDE11A, ZMYND11, SRPRB, PGAP1, FAM50B, PERP, KLHL29, VAMP7, PCDHB2, DACH2, MINAR1, MMGT1

Down-regulated or lower (250):
ACAD11 ACP6 ACTG2 ACTMAP ACTN1 AFF1 AGAP6 AGER AGO3 AHSA2P AKT2 AMT ANKRD1 AOPEP ARID3A ASXL1 BMF BTAF1 C15orf40 CA13 CCHCR1 CCNL1 CD37 CDC25B CDK10
CDK11A CDK5RAP3 CEP152 CLK3 CLMN CNN1 CNTROB COQ8B CREBZF CRKL CYBA CYP2E1 DCAF1 DCAF8 DDX55 DHRS1 DMPK DNAI1 DNHD1 DOC2GP DONSON DOT1L DUS1L EIF4H ELK4
ELMO3 ENPP1 EPHA3 ETHE1 ETV6 FBXO17 FBXO22 FHOD1 FMNL3 FNBP4 FZD5 GABPB2 GALT GATAD1 GGA2 GNRH1 GOLGA6L10 GOLGA6L9 GOLGA8A GPR108 GPR63 H1-10 HAUS4 HELB HIF3A
HLA-F HNRNPUL1 HPS3 HPS4 HS3ST3B1 IFI16 IFNAR2 IFT140 IL13RA1 IL18BP IMPDH2 INPP5E INTS10 IQGAP2 IRF3 IRF7 IVNS1ABP KATNIP KCNAB3 KMT2B KMT5C KREMEN1 L3HYPDH LENG8 LINC02693
LRRC1 LTBP4 LUC7L3 LUZP1 MAMDC4 MAN2C1 MAPK15 MED15 MEGF6 METTL16 METTL21A METTL22 MOB3B MOV10 MPIG6B MSH5 MYO19 MYRF MZF1 NAA25 NBPF15 NDNF NFATC4 NGDN NKTR
NPEPL1 NPIPA1 NR2F1 NR2F2 NSUN5P1 NSUN5P2 NUMA1 NUMB OAS3 OGFOD2 OR51E2 PACSIN3 PAGR1 PAN2 PANK4 PARP16 PATL1 PAX7 PAXBP1 PCSK4 PGGHG PI4KAP1 PI4KAP2 PIDD1 PIGL
PLAG1 PLP1 PNISR POLG2 PPP2R3B PRDM16 PRKD2 PRODH PROSER2 PRPH PSMC3IP PXN RAD52 RBM12B RBM6 RCCD1 RCOR1 RFX4 RHPN1 RNF169 RP11-1023L17.1 RP11-1070B7.3 RP5-966M1.6 RRP7BP RRP8
RSKR RSRC2 RSRP1 SAP25 SCART1 SDC4 SDHAP1 SEC31B SETD5 SF3B2 SFSWAP SGSM3 SIRAL2 SLC25A37 SLC34A2 SLC6A16 SLC9A3 SMG5 SNRNP70 SNRPA1 SOCS3 SOX13 SPOCD1 SPPL2B SRRM1
SRRM2 SRSF4 SRSF5 SSBP4 SSH3 SSPOP STARD9 STON1 SUN1 TAF1C TAFA4 TAFAZZIN TCERG1 TCF7L2 TDRD3 TENT4A TENT5B TEP1 TEX14BP TNFRSF13C TOP3B TRAF2 TRIP10 TRMU TSPAN15
TTLL3 UBOX5 UHRF2 UNC5C USP21 USP28 USP43 UVSSA VARS2 WASH5P WASH6P WDR19 WDR24 WDR27 WSB1 XAB2 XPNPEP3 YJU2B ZFC3H1 ZNF121 ZNF256 ZNF274 ZNF419 ZNF514 ZNF83

Gene list: Exposed Lead Pb Associations GSE84712 1
Study: GSE84712
